Gene set: CPC004 HCC515 6H-dexamethasone acetate-10.0
Species: Homo sapiens
Database: Enrichr library LINCS L1000 Chem Pert
Set type: genes differentially expressed after treatment with a drug or compound
Resource: https://clue.io/

Up-regulated or higher (69):
AAGAB, ABCB6, ACTL7A, ADRA2A, ADRA2B, ANXA7, APMAP, APOBEC3A, APOBEC3B, ARFIP1, ARID4B, ARID5B, ATP6V0A1, AURKA, BTBD2, BTF3P11, CDC14B, CHAC1, CLCNKB, CYP1A2, DOCK6, EDA, EHD2, ENPP1, FAH,
FSD1, GALNT10, HLA-DRA, IDS, IKZF1, IL16, INF2, INTS9, INVS, KCNK15, LAP3, LEPR, LGI1, NOS2, NOTCH2, NPAS2, NPEPL1, NR0B2, NRP1, NTRK3, OR10J1, PATJ, PDE4DIP, PDIA5, REEP4,
RNF34, RPA1, RTN3, SMNDC1, SMYD3, TBC1D1, TIPARP, TNFAIP8, TOR1AIP1, TRIM13, WNT7A, WSB2, YRDC, ZNF329, ZNF787, ZNF79, ZNF862, ZNHIT3, ZNHIT6

Down-regulated or lower (32):
ADCK2, ADCY2, AMACR, API5, AQP1, ARHGAP25, ARHGEF6, ATP6V1D, ATXN7L1, BAHD1, BHLHE40, BRD4, CARMIL1, CGREF1, CPNE6, CREM, DMP1, DNAH17, DOCK6, EHD3, ERLIN1, FAM149B1, FDFT1, GRID2, H2BC8,
HFE, RAC2, SATB1, TFAP2A, TFDP1, TRMT5, XBP1
